Organism: Homo sapiens
Source: Enrichr library L1000 Kinase and GPCR Perturbations
Set type: genes differentially expressed after knockdown, knockout, mutation or overexpression of the named gene
Resource: https://clue.io/

Up-regulated or higher (300):
KCNQ2, AGFG1, SNAI1, RIOK3, KRT34, LCMT2, PFKL, LILRB5, NUDT18, DDX17, YEATS2, DRD4, ABCD1, ZNF224, CLDN6, DAO, TRAPPC6A, ACTR2, CCDC9, TNNT2, SCAND2P, NFKBIA, ASPH, MYL7, PPP4R2,
KCNE1, PHKB, TRIO, ADAM10, ELOVL5, MEP1B, TET3, ANKHD1, APBA3, TMEM87A, MAP7D1, TAPT1, DEGS1, ZNF304, BRSK2, CROCCP3, MED28, PLPP2, CCND1, MIP, CCR3, PTCD3, CALD1, RFX1, PLEKHA8P1,
CRISP1, GRM3, ALOX12B, SLC20A2, SNRNP70, ARNT, ARMH3, CTSL, PDCD6, ENTPD4, AMH, PIGA, CRB1, OSBPL2, VAMP1, RSPH6A, SNRNP35, PRM1, DUX4L8, DDIT4, IDUA, WASHC4, TP53, COL4A1, ZNF562,
PITPNM1, RSRP1, GNL1, LOC730227, COL11A1, SGCB, HIF1AN, ZDHHC17, FBXL18, ZER1, GOLGA2, TTF1, MGAT5, BRD3OS, TRADD, PRAF2, NPFF, DLG4, BBX, SLC38A7, FBXW11, FLJ11292, ANTXR1, SOX4, EDN1,
ADAM30, H2BC9, ACSBG1, GFRA2, CHPF, CYTH4, KLHL24, ZC3H15, DYRK3, LOC100272228, DNAJB12, SPTBN5, NCOA3, NOVA2, C22orf31, EPN1, POU2F2, LOC440792, RARA, MAX, KDELR1, OSBPL7, THRAP3, CSNK1G1, FBXL6,
CDKN1A, ITIH2, RBM41, HTRA1, BAZ1B, IGHA1, BSDC1, DUSP4, SPTBN1, SETDB1, ARHGEF4, TERT, CCDC40, CBLB, NUMA1, IER3, SERPINA1, LAPTM4A, BLVRA, ZNF767P, DDI2, TAOK2, SLC26A1, CXCR5, SIPA1L1,
KCNMB2, PGRMC1, UBE3A, TCF12, C5orf15, PGAP6, CLDN16, DNAAF11, LDLR, CSNK1A1, PDE6A, RHBDF1, SAGE1, LSS, EIF4H, AGPAT2, ST6GALNAC2, SLC6A9, TIMP2, ZCCHC14, PTP4A1, CIRSR, MAP2K7, H2AC8, SMARCA5,
WDR45B, ARR3, H1-1, AAMP, H2AC13, SCN1A, GFRA3, ESR2, IMMT, SLC66A1, MARCO, LDLRAD4, LITAF, CBARP, GHRH, BTNL2, TUBGCP2, TRPM4, SAMD4B, VPS35, BRAF, SNX13, MAST1, P4HA2, NFATC4,
KAZN, SPMAP2, KDM3A, PKN2, ENTPD3, ZFAND5, NYX, SPTLC3, N4BP1, HNRNPU, CLTB, MELK, CLEC16A, GALNS, SNAPC3, SNTB2, ERICH1, SLC8B1, GPT, UBE2A, IBA57, DUOX2, NFKB2, GMEB2, LMTK2,
CCDC28A, TRIOBP, ARVCF, ATXN7, CHTOP, PABPC3, CCNG1, FRMD1, NBR2, SPIDR, SOCS2, ATP1A3, DMP1, C1RL, RNASE3, SPAG8, FGF22, INSIG2, CDS1, PLA2G2F, PAX7, SLC16A8, LMF2, HNRNPUL2, RIPK1,
YTHDC1, TMEM184C, H2BC10, VPS53, SEZ6L, LINC00588, GRK1, C2CD3, MAMLD1, KRT38, ADAMTS9, MAU2, PDGFA, PNN, PDX1, C4BPB, RAC1, SPP1, COQ8B, MUC1, NXPH4, ARID5B, PHGDH, KIF13A, GSTCD,
KANSL3, NFIL3, NCLN, TTLL5, ESS2, TADA3, ALPP, TPO, NBEAL2, ZFYVE21, TNFSF11, CRKL, SIK3, TXN, GPR39, G3BP1, OR2H2, SIAH1, FOXN3, KDSR, CBL, RFX3, ROPN1B, NPPB, NCR2

Down-regulated or lower (300):
AAAS, ABCA4, ABRAXAS2, ACAP2, ADAMTS20, ADAMTS7, ADGRB3, AHCTF1, AIRIM, AKIRIN2-AS1, AKT1, AMPD2, ANKRD46, ANKS1B, AP4S1, APOO, APPBP2, ARFIP2, ARHGAP11A, ARHGAP15, ARMCX2, ATF7, ATP5F1D, BACE2, BAD,
BCL7B, BIRC5, BNIP1, BTRC, C1orf35, CACNB1, CAMKMT, CAPN5, CARD9, CARMIL1, CCDC106, CCDC33, CCDC82, CCHCR1, CCNB1, CD207, CD36, CD40, CDC20, CDC45, CDK1, CDK4, CENPE, CENPM, CHM,
CIC, CIRBP, CKM, CLEC4E, COA7, COLEC10, COPS8, COX10, CPA2, CRYGB, CUTC, CYC1, CYLC1, DAP, DDX23, DHODH, DHRS7, DNAJB5, DPH5, DUSP13B, DUSP22, EEF1B2, EEF2KMT, ENOPH1, ERCC8,
ETFB, EXOC6B, EXOG, FANCE, FBXO22, FCHO1, FHL2, FTSJ3, GABPB1, GAGE1, GALK2, GCAT, GET1, GFPT2, GIGYF2, GINS3, GNG11, GP5, GPATCH4, GPR6, GYPE, HBBP1, HEATR6, HIPK2, HMGA1,
HOXA2, HPN, HRH3, HSPA8, HSPBP1, HTR1E, HTR1F, HTR2C, IFNA10, INSL4, INTS3, INTS7, IRF4, ITGAE, ITGB5, JAK3, KCTD2, KCTD7, KIF2C, KLF1, KPNA2, KRT32, LCP2, LDHB, LINC00339,
LINC01963, LOC284244, LRP10, LRP8, LSM12, LSM3, LY6G6E, MAN1A2, MAP2K6, MC1R, MCM10, MDFI, MDH2, MECR, METTL2B, MGAT4C, MIEF1, MORC1, MPL, MPST, MRPS16, MRTO4, MSH6, MSR1, MTERF1,
MTFR1, MTMR6, MTMR8, MTOR, MYH2, MYNN, MYO19, MYO3A, MYOZ3, NAALADL1, NEIL3, NKAPD1, NLGN1, NRTN, NUBPL, NUDCD3, NUDT6, NUDT7, NUP107, NUP85, NUP88, ODF1, OGFOD2, OPA1, P2RX6,
PAK4, PARVB, PBRM1, PCCB, PCNX4, PDE1C, PDE6B, PDE6D, PDK2, PF4V1, PITX2, PLA2G6, PLCE1, POP1, PPIA, PPIAL4A, PPP2R2D, PPP2R5A, PPP2R5E, PRDM11, PRDM9, PRPF31, PRR5, PRRC2A, PSMA3,
PSMB5, PSMC1, PSMC2, PTPN3, PVT1, PYCR1, RAD51AP1, RAD51D, RAD54L2, RAE1, RCC1L, RFC2, RHAG, RIOK2, RIPK2, RNF40, RPL21, RPL23, RPL23A, RPL34, RPL7A, RPLP0, RPLP1, RPS12, RPS15,
RPS18, RPS6, RPS6KA6, RWDD2A, SART3, SAXO6, SCAP, SCLY, SDHB, SERPINB10, SIGLEC6, SIRPB1, SIRT2, SIRT5, SLC28A2, SLC8A1, SMARCAL1, SMARCE1, SMIM8, SNAP25, SNAPC5, SOX13, SPHK2, SRM, STIM1,
STOML2, STRADA, TACO1, TAF1A, TAF9, TBL1Y, TCEAL1, TCL6, TDP2, TDRD3, TGS1, THAP10, THAP11, TIMELESS, TIMM22, TIMM44, TIMM9, TMEM242, TMEM94, TMPRSS6, TOMM70, TRAF3, TRIM5, TRMT1, TRMT61A,
TRPV5, TSFM, TSR3, TSSK2, TTC27, TTN, TUBAL3, TUBB1, UBR4, USH2A, VPS28, VWA8, WARS2, WDHD1, WSCD1, YKT6, ZBTB14, ZFP64, ZNF135, ZNF282, ZNF318, ZNF35, ZNF507, ZNF706, ZWINT

Gene set: FFAR1 knockdown 96h PC3
